Organism: Rattus norvegicus
Source: Enrichr library Drug Perturbations from GEO 2014
Set type: genes differentially expressed after treatment with a drug or compound
Resource: http://www.ncbi.nlm.nih.gov/geo/

Up-regulated or higher (162):
Acot7, Actr10, Ahi1, Ahnak, Alcam, Apbb2, Arhgap39, Arhgef3, Asah1, Atp6v1a, Atxn2, Bcl11b, Bcl6, Calr, Cbln2, Ccdc6, Ccnt2, Cdhr1, Cdk17, Cdkn1a, Celf1, Celf4, Cisd2, Ckap5, Cldn11,
Col24a1, Col5a2, Cplx1, Cpt1a, Csgalnact1, Cttnbp2, Cyp26b1, Daam1, Dhx36, Dnm1, Dok5, Dpy19l1, Dusp6, Egr1, Egr2, Epb41l3, Fam171a1, Fbxl5, Fkbp1a, Foxn3, Fyttd1, Gad1, Galnt1, Gjb2, Gjb6,
Gnptab, Gria2, Hivep1, Hmgcr, Hnrnpdl, Homer1, Hsd17b12, Ier5, Irgq, Irs2, Kcnab1, Klf10, Klhl2, Klhl26, Kmt2e, Kras, Lamp5, Larp4b, LHFP, Lmo4, Fosb, LOC100912002, LOC100912093, LOC100912727, LOC100912981,
9330159F19Rikl, Zcchc18, Pja1, Luc7l3, Macf1, Man2a2, Marcks, Mat2a, Mbp, Mdh1, Mobp, Msi2, mt-Co1, Myl12a, Myof, Naa50, Nck2, Ndn, Nefm, Nnat, Notch2, Nploc4, Nptx1, Nr4a3, Nrcam,
Nrsn1, Olfm1, Olfm3, Papss1, Pcp4, Pebp1, Pik3ca, Pip4p1, Plekhb1, Plpp3, Pnisr, Prelid3b, Prkaca, Prr13, Prrc2b, Prrt1, Psip1, Psme4, Ptgds, Ptges3, Ptprg, Ptprj, Ptprz1, R3hdm1, RAB1,
Rab7a, Rarb, Hectd4, Meg3, Rheb, Satb1, Selenop, Septin7, Sfr1, Sgk1, Shisa5, Slain2, Slc2a1, Slc38a2, Slc6a17, Slc6a20a, Slc7a1, Smarca5, Spag9, Spon1, Srsf11, Srsf9, Stmn3, Tapt1, Tbccd1,
Thrap3, Tle4, Tstd3, Ttc9c, Tvp23b, Txnip, Upf2, Vgf, Wdr45b, Zhx2, Zfp292, Zranb2

Down-regulated or lower (127):
- Actr3b (actin related protein 3B)
- Adnp (activity-dependent neuroprotector homeobox)
- Aqp4 (aquaporin 4)
- Arpp21 (cAMP regulated phosphoprotein 21)
- Atp5f1e (ATP synthase F1 subunit epsilon)
- Bhlhe40 (basic helix-loop-helix family, member e40)
- C1ql3 (complement C1q like 3)
- Calm1 (calmodulin 1)
- Cct6a (chaperonin containing TCP1 subunit 6A)
- Cdh2 (cadherin 2)
- Cdh22 (cadherin 22)
- Cirbp (cold inducible RNA binding protein)
- Cltc (clathrin heavy chain)
- Commd3 (COMM domain containing 3)
- Cops9 (COP9 signalosome subunit 9)
- Cox7a2 (cytochrome c oxidase subunit 7A2)
- Cox7b (cytochrome c oxidase subunit 7B)
- Cpe (carboxypeptidase E)
- CRA
- Csnk1d (casein kinase 1, delta)
- Ctnnb1 (catenin beta 1)
- Cyfip2 (cytoplasmic FMR1 interacting protein 2)
- Dcaf6 (DDB1 and CUL4 associated factor 6)
- Dlgap1 (DLG associated protein 1)
- Dnajc6 (DnaJ heat shock protein family (Hsp40) member C6)
- Dusp1 (dual specificity phosphatase 1)
- Dync1li2 (dynein, cytoplasmic 1 light intermediate chain 2)
- Fam117b (family with sequence similarity 117, member B)
- Fam131b (family with sequence similarity 131, member B)
- Fam168b (family with sequence similarity 168, member B)
- Fam171b (family with sequence similarity 171, member B)
- Fau (FAU ubiquitin like and ribosomal protein S30 fusion)
- Fkbp1a (FKBP prolyl isomerase 1A)
- Fth1 (ferritin heavy chain 1)
- Gabbr2 (gamma-aminobutyric acid type B receptor subunit 2)
- Gabra2 (gamma-aminobutyric acid type A receptor subunit alpha 2)
- Gabrg2 (gamma-aminobutyric acid type A receptor subunit gamma 2)
- Gdi2 (GDP dissociation inhibitor 2)
- Glul (glutamate-ammonia ligase)
- Gnb1 (G protein subunit beta 1)
- Gosr1 (golgi SNAP receptor complex member 1)
- Gpr88 (G-protein coupled receptor 88)
- Hba-a2 (hemoglobin alpha, adult chain 2)
- Hbb-b1 (hemoglobin, beta adult major chain)
- Hnrnpa1 (heterogeneous nuclear ribonucleoprotein A1)
- Id2 (inhibitor of DNA binding 2)
- Id4 (inhibitor of DNA binding 4)
- Insig1 (insulin induced gene 1)
- Kifap3 (kinesin-associated protein 3)
- Klhl23 (kelch-like family member 23)
- C8h11orf87 (similar to human chromosome 11 open reading frame 87)
- Hbbl1 (hemoglobin subunit beta like 1)
- LOC363306
- Ak5 (adenylate kinase 5)
- Rbbp4 (RB binding protein 4, chromatin remodeling factor)
- Hbb-bt (hemoglobin, beta adult t chain)
- Lpin2 (lipin 2)
- Luc7l3 (LUC7 pre-mRNA splicing factor like 3)
- Magee1 (MAGE family member E1)
- Mat2b (methionine adenosyltransferase 2 non-catalytic beta subunit)
- Mef2c (myocyte enhancer factor 2C)
- Mfn2 (mitofusin 2)
- Mllt11 (MLLT11, transcription factor 7 cofactor)
- Mrfap1 (Morf4 family associated protein 1)
- mt-Co2 (cytochrome c oxidase II, mitochondrial)
- mt-Cytb (cytochrome b, mitochondrial)
- mt-Nd3 (NADH dehydrogenase 3, mitochondrial)
- Ndufb4 (NADH:ubiquinone oxidoreductase subunit B4)
- Nicn1 (nicolin 1, tubulin polyglutamylase complex subunit)
- Nptn (neuroplastin)
- Nrgn (neurogranin)
- Nudcd3 (NudC domain containing 3)
- Olfm1 (olfactomedin 1)
- Opcml (opioid binding protein/cell adhesion molecule-like)
- Oxr1 (oxidation resistance 1)
- Pcdh8 (protocadherin 8)
- Pgam5 (PGAM family member 5, mitochondrial serine/threonine protein phosphatase)
- Phyhip (phytanoyl-CoA 2-hydroxylase interacting protein)
- Pja2 (praja ring finger ubiquitin ligase 2)
- Pkia (cAMP-dependent protein kinase inhibitor alpha)
- Ppp3ca (protein phosphatase 3 catalytic subunit alpha)
- Prkcb (protein kinase C, beta)
- Ptn (pleiotrophin)
- Rasl11b (RAS-like family 11 member B)
- Rcn1 (reticulocalbin 1)
- Retreg1 (reticulophagy regulator 1)
- Dipk2a (divergent protein kinase domain 2A)
- C10h5orf15 (similar to human chromosome 5 open reading frame 15)
- Kansl1 (KAT8 regulatory NSL complex subunit 1)
- Rpl27a (ribosomal protein L27A)
- Rpl28 (ribosomal protein L28)
- Rpl37 (ribosomal protein L37)
- Rpl38 (ribosomal protein L38)
- Rpl6 (ribosomal protein L6)
- Rpl7 (ribosomal protein L7)
- Rps23 (ribosomal protein S23)
- Rps25 (ribosomal protein s25)
- Rps28 (ribosomal protein S28)
- Rps29 (ribosomal protein S29)
- Rps7 (ribosomal protein S7)
- Rraga (Ras-related GTP binding A)
- Rtn1 (reticulon 1)
- Sae1 (SUMO1 activating enzyme subunit 1)
- Serinc1 (serine incorporator 1)
- Slc22a17 (solute carrier family 22, member 17)
- Slc34a1 (solute carrier family 34 member 1)
- Slc35a5 (solute carrier family 35, member A5)
- Slc9a6 (solute carrier family 9 member A6)
- Slitrk1 (SLIT and NTRK-like family, member 1)
- Snap25 (synaptosome associated protein 25)
- Snap91 (synaptosome associated protein 91)
- Sod1 (superoxide dismutase 1)
- Sptbn1 (spectrin, beta, non-erythrocytic 1)
- Sv2b (synaptic vesicle glycoprotein 2b)
- Thy1 (Thy-1 cell surface antigen)
- Tob1 (transducer of ErbB-2.1)
- Tpst2 (tyrosylprotein sulfotransferase 2)
- Tsga10 (testis specific 10)
- Tspan7 (tetraspanin 7)
- Ubb (ubiquitin B)
- Ubc (ubiquitin C)
- Uchl1 (ubiquitin C-terminal hydrolase L1)
- Usp14 (ubiquitin specific peptidase 14)
- Vdac1 (voltage-dependent anion channel 1)
- Wfs1 (wolframin ER transmembrane glycoprotein)
- Ythdf2 (YTH N6-methyladenosine RNA binding protein F2)
- Ywhae (tyrosine 3-monooxygenase/tryptophan 5-monooxygenase activation protein, epsilon)

Gene list: olanzapine rattus norvegicus gpl1355 gse2547 chdir
Study: GSE2547
